Organism: Homo sapiens
Source: Enrichr library LINCS L1000 Chem Pert
Set type: genes differentially expressed after treatment with a drug or compound
Resource: https://clue.io/

Up-regulated or higher (95):
ADAM12, ADARB1, AHNAK, AKR1C1, AKR1C2, ATF3, BST2, CA12, CBR3, CD36, CFB, CLEC7A, COL16A1, COL1A1, COL4A1, COL9A3, DAPK1, DGLUCY, DNAJB2, DPYSL3, DSP, DUSP1, FABP4, FADS1, FADS3,
FBN1, FOLR1, FOSB, FOXN3, GCH1, GDPD5, GPR137B, GPX2, GSTA1, HLA-F, HMOX1, HOXA5, IDE, ISG15, KCNJ2, KLF2, KLF6, KRT14, KRT17, KRT5, LAMA3, LPL, LTBP1, MAF, MAGED2,
MFAP5, MTSS1, MVP, MYO1C, NREP, NSG1, OAT, PDCD4, PDGFA, PDGFD, PDZK1IP1, PIEZO2, PIR, PLEKHB1, PLXNC1, PSMB8, PTHLH, RAB11FIP1, RASGRP1, RPL38, SCARB1, SELENOP, SERPINA3, SERPINE1, SGK1,
SH3BGRL, SNAI2, SOX4, SPINK2, ST6GALNAC2, STAT3, STAT6, SULT1A1, SULT1A2, SYBU, SYNGR3, THBS2, TMT1A, TSKU, TYMP, UBQLN2, UCP2, VAT1, VNN1, ZMYND8

Down-regulated or lower (65):
- HJURP (Holliday junction recognition protein)
- CCNA2 (cyclin A2)
- NPY (neuropeptide Y)
- SPRY2 (sprouty RTK signaling antagonist 2)
- SOX9 (SRY-box transcription factor 9)
- CEACAM1 (CEA cell adhesion molecule 1)
- RGS2 (regulator of G protein signaling 2)
- PTPN12 (protein tyrosine phosphatase non-receptor type 12)
- CDC25A (cell division cycle 25A)
- TM4SF1 (transmembrane 4 L six family member 1)
- BRCA1 (BRCA1 DNA repair associated)
- MCM4 (minichromosome maintenance complex component 4)
- ETV5 (ETS variant transcription factor 5)
- RRM2 (ribonucleotide reductase regulatory subunit M2)
- TRIB3 (tribbles pseudokinase 3)
- SUV39H1 (SUV39H1 histone lysine methyltransferase)
- GNG11 (G protein subunit gamma 11)
- TMEM97 (transmembrane protein 97)
- ETV1 (ETS variant transcription factor 1)
- RFC3 (replication factor C subunit 3)
- MCM3 (minichromosome maintenance complex component 3)
- MALL (mal, T cell differentiation protein like)
- GRIA2 (glutamate ionotropic receptor AMPA type subunit 2)
- FOSL1 (FOS like 1, AP-1 transcription factor subunit)
- IER3 (immediate early response 3)
- CHI3L1 (chitinase 3 like 1)
- CEACAM6 (CEA cell adhesion molecule 6)
- UBE2S (ubiquitin conjugating enzyme E2 S)
- EPHA2 (EPH receptor A2)
- HMGA2 (high mobility group AT-hook 2)
- ARL4C (ARF like GTPase 4C)
- PHLDA1 (pleckstrin homology like domain family A member 1)
- NT5E (5'-nucleotidase ecto)
- MMP9 (matrix metallopeptidase 9)
- PCSK1 (proprotein convertase subtilisin/kexin type 1)
- CDK1 (cyclin dependent kinase 1)
- PHLDA2 (pleckstrin homology like domain family A member 2)
- CTBP1 (C-terminal binding protein 1)
- TFPI2 (tissue factor pathway inhibitor 2)
- STEAP1 (STEAP family member 1)
- H1-0 (H1.0 linker histone)
- APP (amyloid beta precursor protein)
- RAP1GAP (RAP1 GTPase activating protein)
- TFAP2B (transcription factor AP-2 beta)
- SQOR (sulfide quinone oxidoreductase)
- EMP1 (epithelial membrane protein 1)
- STX1A (syntaxin 1A)
- ID1 (inhibitor of DNA binding 1)
- ACOT7 (acyl-CoA thioesterase 7)
- DUSP6 (dual specificity phosphatase 6)
- TACC3 (transforming acidic coiled-coil containing protein 3)
- PRIM1 (DNA primase subunit 1)
- CDC6 (cell division cycle 6)
- BIRC5 (baculoviral IAP repeat containing 5)
- AURKA (aurora kinase A)
- LMO3 (LIM domain only 3)
- HLA-DRA (major histocompatibility complex, class II, DR alpha)
- CTSZ (cathepsin Z)
- ANXA1 (annexin A1)
- DKK1 (dickkopf Wnt signaling pathway inhibitor 1)
- TMEM158 (transmembrane protein 158)
- UAP1 (UDP-N-acetylglucosamine pyrophosphorylase 1)
- POLR2I (RNA polymerase II subunit I)
- CDK2 (cyclin dependent kinase 2)
- UBE2C (ubiquitin conjugating enzyme E2 C)

Set: LJP006 A549 24H-selumetinib-10
